Organism: Homo sapiens
Source: Enrichr library LINCS L1000 Chem Pert Consensus Sigs
Set type: genes differentially expressed after treatment with a drug or compound
Resource: https://maayanlab.cloud/sigcom-lincs/#/Download

Up-regulated or higher (246):
SRP72, ACTB, SEPHS1, APOBEC3A, FNTA, GOLGA7, CST3, KRT14, RPS4Y1, TNFAIP8, FLNB, DNM1L, ERBB4, MKI67, TMEM259, ZFP36L2, EIF5A, TOX3, TXNIP, MEX3D, SRC, PLK1, AP1S1, TIMP3, SELL,
KLK6, ENC1, GASK1B, FOLR1, RNASE2, DCUN1D4, PFKL, MOBP, PDK1, NRN1, HSPA8, TNFRSF12A, RAB5C, CEP55, IL1RN, FOXC1, TAGLN2, CALR, CCNA2, CDH2, EFHD1, HACD3, DLST, HAT1, IFI44L,
HAL, KCNN4, MNDA, TF, SRPRB, EIF2S3, RPA2, TLR4, ME2, FLNA, CST6, MRS2, CXCL10, RRM2, EAPP, APOBEC3G, TPX2, SMCO4, PGAM1, BLNK, RCN2, UBE2G2, KPNA4, PKM, REEP5,
DHFR, SET, S100A7, CXCL11, MCM10, CTSZ, STAR, APOBEC3B, PTBP3, EIF5, PCCB, LITAF, FPGS, ERH, SDC4, PCP4, CD9, PFKP, PDP1, NREP, KCTD12, RAB11FIP1, ATP5PF, ARPP19, GRK2,
DLG5, CRYBG3, SLC31A1, HSP90AA1, ANP32A, CTSH, KCTD20, ETNPPL, HOXB7, GPC3, MYCL, SLC27A2, HNRNPL, HACD1, CDC42, PTGES3, ENO2, RHOB, CAV2, MMP12, LMNB1, AKIRIN1, DSP, UBE2D1, SLC9D1,
QKI, ACTN1, C2CD2, NUSAP1, TPM4, FAM162A, EREG, THRAP3, CIAO3, AK2, CRYAB, PEA15, MEF2A, PNO1, CLEC5A, MRPL39, PTGER4, THBS1, SPOCK1, S100A2, HILPDA, GINS2, YWHAH, CLDND1, ADRB2,
SCRG1, DLGAP5, GIMAP4, KIF5C, SPAG4, NDRG1, CYBB, LAPTM5, R3HDM4, VPS72, APEX1, GATA3, CKB, MAL, RNF128, FCN1, NRGN, ENSA, ELAVL1, RNASE3, CASP2, ATG5, F2R, SELE, CCNB2,
IFIT5, YWHAE, RDX, POLE3, SH3GLB2, DTX4, HMGB3, UGT8, BSG, PCLAF, SSR3, APBB2, FGFR3, FOSL2, KCNJ15, TACSTD2, TMOD3, TACC1, SIRT3, CKS1B, ZNF430, GNAI1, CHEK1, SCNN1A, APOA2,
ABHD17B, TREM1, QRSL1, LGALS2, MAP3K1, TUBB, EGLN3, CX3CR1, AK4, SLC2A3, RAD51AP1, SMAGP, SINHCAF, AUTS2, ATAD2, ITGA6, APH1A, GSN, IFIT1, CHMP6, RBBP4, RIPK4, ADM, MYLK, DNTT,
RANBP1, HS3ST1, NKX3-1, HNRNPA0, ZNF91, TNFSF10, DEFB1, IL18, MS4A3, ERAP2, TNFRSF11B, CCR7, TYRP1, SSR1, SH3TC1, EVI2A, CXCR4, AREG, NR1H2, TGFBR2, PMP2

Down-regulated or lower (246):
NPY1R, FZD10, OPN3, CYFIP2, ADGRF5, EFHC1, PCDH17, NES, PLAT, AKR1B1, STUB1, PAPSS2, DENND1B, DNAJA3, AP2A2, NBEA, SLC4A4, NPTX2, MMP19, PTPRN2, CHGB, RUNX3, ALDH1A1, INSM1, MID1,
TFPI, CXCL12, GSTA4, LMCD1, WIPI1, FKBP11, HMOX1, C1QB, DDAH1, SORBS3, TSPAN13, MACROD1, GNG11, OSR2, ASS1, LXN, LPL, UGDH, TSPAN4, FBXW12, APOC1, KLHL41, MXRA5, ANKRD10, NID2,
MDK, PIR, FABP4, AGTR1, ZCCHC24, PDGFRL, FBXL12, TSPAN8, PLXNC1, NOTCH2NLA, C4BPA, COL3A1, TSPAN7, ADGRL4, LAMA2, POSTN, ADCY9, SPON2, CXCL2, MGLL, GPER1, SLC38A2, GNG12, SLC43A1, SEZ6L2,
RBP1, G0S2, ELOVL2, PLCB3, BLVRB, CLGN, MGAT2, GOLGA8H, RAMP1, DPP4, SNCA, NRCAM, EPS8, MAGEA1, CLDN5, DNAJC12, ABCA8, CXCL14, SDCBP, ENO3, SRPX, TIMP1, FCGRT, SPG7, MLPH,
SLC35E2B, KDM3A, RRBP1, LONP2, POLR2I, ARNT2, SLC35G2, ASPN, NBR1, SPRY4, NLGN4X, TMEM176A, CRISPLD2, RGS5, ITPRID2, FMOD, ACP5, SYBU, ABCA3, MT1M, NMRK1, CDH5, SFRP1, ALDH1A3, RUNX1T1,
CCNG2, HEY1, BCHE, PEX11A, BASP1, COL21A1, RAB9A, HMGN3, HECA, MTUS1, TMEM158, CEBPB, SLC26A2, WDR45, AOX1, GDF15, SPARCL1, AGR2, TOB1, PDLIM3, IL1R1, PLTP, SLC39A8, ZFPM2, GSDMB,
CACNA2D2, CTSK, HTATIP2, PGLS, TM4SF1, KRT19, PDZD2, C1QA, PLIN2, ATP1A2, SUV39H1, ZBTB20, GPNMB, VWF, CHN2, SNAI2, STK10, CDK17, PRSS3, CEACAM5, GREM1, CYP4F3, CFB, KANK2, P2RX5,
TSPYL5, CRISP3, ALDH2, SERPING1, PEPD, SLC16A6, PCMTD2, LAMA4, PLEKHM1, PDGFC, SELENBP1, SEL1L3, WDR13, HLA-DPB1, CXCL5, PNKP, CD302, ARHGAP29, PFKM, TMEM176B, TRIP6, SASH1, CTSA, MYBPC2, ARMCX1,
TGFBI, LAMP5, TRIO, NCOA2, PCOLCE, PLXDC1, MAGED1, TCIM, SGK1, SMARCC2, CADPS2, ROBO1, GUSB, DCHS1, XPNPEP1, CPM, MAGEA6, TFPI2, PLA2G7, CDK5RAP3, CD36, OBSL1, CHAC1, TACC2, NOAZFP,
PHGDH, SPRY1, XYLT1, RND3, SLC24A3, CTSC, GAS1, NUP85, AEBP1, IGFBP4, ATP2A2, ANPEP, COL16A1, SLC30A1, DLC1, IL17RB, SEC14L1, GALC, TPBG, MAGEA3, JAK1

Set: Lomustine
